Organism: Homo sapiens
Source: Enrichr library Sciplex Drug Perturbation Signatures 2025
Set type: genes differentially expressed after treatment with a drug or compound
Resource: https://jaspar.elixir.no/

Up-regulated or higher (498):
AARS1, ABCC2, ABCC3, ABCC4, ABCG2, ABHD18, ABTB2, ACBD3, ACBD5, ACYP2, ADAM17, ADAM23, ADAMTS10, ADGRG6, ADPGK, AFF4, AGO3, AGTPBP1, AHCYL2, AHI1, AKR1B1, AKT3, ALG13, ALPK2, AMN1,
ANK3, ANKIB1, ANKLE2, ANKRD17, ANKS1B, AOPEP, APP, ARFGEF3, ARHGAP18, ARHGAP26, ARHGAP29, ARHGAP5, ARHGAP9, ARHGEF2, ARHGEF28, ARID2, ARIH1, ARL15, ARMC10, ARMH3, ARRB1, ASPH, ATP11A, ATP1A4, ATP1B1,
ATP1B3, ATP9B, ATXN1, ATXN2, AUTS2, B4GALT5, BAZ2B, BBS9, BCAS3, BICDL1, BIRC6, BMERB1, BMPR1A, BMPR1B, BOD1L1, BTRC, CACNA1D, CACNG8, CADM2, CAMK2D, CAMKMT, CAPN2, CAPN8, CARMIL1, CASC3,
CCDC112, CCDC57, CCDC91, CCNT1, CCNT2, CCNY, CD63, CDK19, CDR2, CEMIP2, CEP290, CFAP251, CHD9, CHGB, CHKA, CKAP4, CLASP1, CLIP1, CLIP2, CLIP4, CLMN, CLNS1A, CNKSR3, CNNM1, CNTN1,
CNTNAP3B, COL4A3, COQ8B, CP, CTSD, CUEDC1, CUL3, CUX1, CYRIB, CYSTM1, DAPK1, DCP1A, DENND6A, DGUOK, DHRS3, DHX32, DIAPH2, DNAAF9, DNAH14, DNAJC1, DNPEP, DOCK4, DRAM1, DST, DUSP5,
ECE1, EFNA5, EFTUD2, EGFR, EHBP1, EIF4G3, ELL2, ELMO1, ENOSF1, ENSA, EPB41L4A, EPHX1, EREG, ERMP1, ERRFI1, ESYT2, ETV6, EXOC6B, FAM222B, FBXL20, FBXO28, FCGBP, FGD6, FHIT, FLOT1,
FOSL1, FOXN3, FOXP1, FRK, FRMD3, FTO, FXYD2, GALM, GATAD2B, GBE1, GCLC, GDF15, GFPT1, GLS2, GNE, GPAT3, GPR75-ASB3, GPX2, GRAMD1B, GRB14, GRIN2D, H2AC6, H2BC5, HEATR5A, HECTD4,
HGD, HIF1A, HIP1, HMOX1, HNRNPLL, HOMER2, HSD17B14, IFT43, IL17RA, IMMP2L, INTS6, IRAK2, ITGA10, ITGA6, ITGAV, ITGB5, ITM2C, ITSN2, JUP, KANK1, KANSL3, KCNK1, KDM4C, KDM5B, KHDC4,
KIAA1549, KLF12, KLF5, KLF6, KLF7, KLHL24, KLHL5, KMT2A, KRCC1, KTN1, LAMP2, LARP4, LHFPL2, LIMA1, LINGO2, LIPH, LITAF, LMBR1, LMNA, LOXL2, LPGAT1, LPIN2, LPP, LRBA, LRMDA,
LRP10, LRRC28, LSM14A, LTAP1, LTBR, LURAP1L, MACROD2, MAGI2, MALT1, MAML3, MAP2K3, MAP2K5, MAP4K5, MAPK6, MAST4, MAU2, MBD5, MBNL2, MDM2, MED13, MED14, MED15, MED29, MEF2A, MEIS3,
METTL16, MGLL, MIA3, MKLN1, MLLT6, MLPH, MLXIP, MNT, MPRIP, MRC2, MRNIP, MRPL41, MTMR14, MUC13, MYADM, MYO1D, MYO6, N4BP2L2, NAPEPLD, NCEH1, NCOA1, NDRG1, NECTIN2, NEDD4, NFAT5,
NFE2L1, NFE2L2, NFIA, NFKBIA, NFX1, NIBAN2, NINL, NPAS2, NPEPPS, NR1D2, NR2C1, NR4A1, NR5A2, NR6A1, NRG1, NTN4, OGA, OPHN1, OSBPL10, OSBPL3, OSGIN2, OSMR, PACS1, PAQR5, PARD6B,
PATJ, PCDH9, PCDHB16, PCED1B, PCMTD1, PCNX4, PCSK5, PCSK6, PDLIM1, PEAK1, PHF21A, PHF3, PIAS1, PIK3C2A, PLA2G4A, PLA2R1, PLAAT3, PLCD3, PLCXD3, PLD3, PLOD2, PLPP1, PLPP3, PLSCR4, PMEPA1,
PNPLA6, POC1B, PPARG, PPP1R21, PPP1R9A, PPTC7, PREPL, PRG2, PRKAA1, PRKD2, PROC, PROSER2, PSME4, PTBP3, PTCD3, PTGR1, PTP4A2, PTPN12, PTPN4, PTPRK, PTTG1IP, PYGO1, R3HCC1L, RAB6A, RAB7A,
RABGAP1, RAPH1, RARRES1, RASSF8, RBM41, RBM47, RC3H2, RDH10, REEP3, RHOA, RICTOR, RILPL1, RIOK3, RNF38, RPH3AL, RPN1, RPS6KA6, RSL1D1, RTN4, RUVBL2, S100A6, SAMD12, SATB2, SCAF11, SCD,
SEC31A, SEL1L3, SEMA3C, SENP5, SERINC5, SERPINE1, SETBP1, SH2B1, SH3KBP1, SIK3, SLC20A1, SLC25A21, SLC2A13, SLC35B4, SLC38A1, SLC38A2, SLC4A7, SLC7A11, SLC7A5, SMIM14, SNX25, SNX29, SNX9, SOCS4, SPATS2,
SPIDR, SPINT2, SPIRE1, SPPL3, SQSTM1, SREBF2, SRP54, ST3GAL6, STAM2, STAT3, STAT6, STK39, STOM, SUMF2, SUMO2, SYBU, SYNGAP1, SYNJ2, SYNRG, SYT1, SYTL2, TACC1, TACC2, TAF15, TANK,
TAOK3, TAX1BP1, TBC1D4, TBC1D8, TBCE, TBCK, TBL1X, TCP11L2, TENT2, TFCP2, TFPI, TGFBR1, TGIF1, TGOLN2, THRB, THSD7A, TM4SF20, TMEM41B, TMEM65, TNFRSF1A, TNPO1, TNS3, TOM1L1, TP53, TPD52L1,
TRIB3, TSG101, TTC39B, TXNRD1, UBE2B, UBE2H, UBR3, UEVLD, UGDH, UGGT2, UIMC1, UNK, UPF3A, URB1, USO1, USP34, USP40, USP54, UTRN, UTY, VAC14, VASP, VPS41, VPS54, VSIG10,
VTI1A, VWA8, WBP1L, WDR73, WWOX, WWTR1, XIAP, XPO5, YAP1, YLPM1, YTHDF2, ZBTB20, ZFAND3, ZFP36L1, ZHX2, ZKSCAN1, ZMYM4, ZNF251, ZNF394, ZNF451, ZNF518A, ZNF609, ZSWIM7

Down-regulated or lower (500):
CCDC6, DSG2, DCAF7, BSG, DLG1, EEF1D, KARS1, PPP1CA, GSK3B, RPL3, KRT19, KPNB1, ATP2B1, CHD4, KYNU, LARGE1, RPS12, GCN1, PDE10A, SLC12A2, KCNK5, KIAA0232, KAT6B, SIL1, ARHGAP21,
RAD21, PDLIM5, WDR33, H1-10, GRIN2B, KRT18, BASP1, CLDN2, SURF4, THADA, COX8A, SFTPA2, INF2, TNRC6A, ASXL1, PHACTR4, RPL19, PDGFD, NBEAL1, RBPMS, RPL13A, TUBA1B, CKAP5, PBX1, MLEC,
NUMA1, RPL4, BABAM2, PRC1, DIP2C, VEZT, NQO1, PHIP, TSPAN14, ZBTB38, MYO19, GAPDH, H3-3B, TPR, SLC39A11, FASN, ALDH3B1, UGGT1, DSCAM, TMOD3, RPL27A, RPS29, ATAD2, CHD8, AREG,
SPAG1, EPB41L1, ELF2, USP48, FKBP5, TRAPPC9, DENND5A, ANP32B, SIK2, VIM, TMSB10, YWHAB, CCT3, TCF12, SPECC1, GABRB3, ITGB1, RALY, VCL, DDX10, FRAS1, RPS15, FBL, UCK2, PKM,
CD44, RRBP1, LBR, UBE2R2, RBMX, USP8, KIDINS220, MUC5AC, CADPS2, PSMD12, SKAP2, SRGAP1, TMEM131, ASH1L, OLA1, PHGDH, DDX46, NTRK3, HNRNPU, PUM1, CERT1, RPS16, IARS1, USP9X, PTBP1,
GPRIN3, GLIS3, CPLX2, SMAD3, RNF213, EVA1C, TJP1, PRRC2C, SMARCA4, RPS19, RPS11, WDR62, RPTOR, NAA25, RPS17, PRKCA, PLD5, RDX, GTF2IRD1, RBM6, SEMA3A, MPG, PDE3A, SEC11A, RREB1,
LDHB, IQGAP1, ACLY, MYO1E, MAP2K4, EIF3B, VGLL4, MSH3, APRT, RPSA, TSC2, RNF216, MAN2A1, NF1, HOOK3, CA12, MELK, PRKDC, TPI1, EXT1, FLNA, NMT1, ROCK2, EML4, APPBP2,
MTCL2, PAPOLA, ATP8B1, POLA1, ADAM9, XRCC5, AKAP10, LGR4, VPS72, ADIPOR2, FNBP4, CAPNS1, FN1, MGST3, BRIP1, ERC2, MAP3K14, RPL8, TTC3, ANXA13, ANXA4, RPS14, HSPG2, HSP90B1, CCND1,
ACTN1, MMS22L, MCM4, MAVS, RPLP2, AGR2, ST6GAL2, PPIB, PACSIN2, POLR1A, TRIM28, EIF2B3, PM20D1, MAP3K21, DUSP16, METTL15, PDE7B, ASAP1, MGST1, PHTF2, PRELID2, PPP2R5C, ACTG1, HSP90AA1, CSNK2A2,
TBC1D22A, SLTM, PDZD8, EFL1, RBFOX2, NOL10, POTEF, SYNCRIP, RBFOX3, DPY19L1, BICC1, AKR1C3, EPS8, KRT81, ZFP36L2, GMCL1, CSE1L, VCAN, TTC19, VDAC1, PRDX1, NLN, GGA2, MRPS34, POLR2A,
FLNB, RPLP0, PTPN11, SRRM2, MARK2, RBL1, BAZ1B, DTL, GOLGA4, CNKSR2, SMC4, AKR1B10, CANX, TFRC, RPS3, DDX6, SLC22A3, FNDC3B, SND1, NSMCE2, DCBLD2, SRFBP1, NCOA2, CDK6, CDC42SE2,
MAP3K2, NCOR1, CLU, TMEM245, CPT1A, PDE4D, GALNT2, FANCI, PPM1B, CEP128, FLVCR1, PRR11, TBL1XR1, BRCA1, SIPA1L3, MISP, SBF2, GOT2, MYO1B, SMYD3, MSRB3, MYO10, GMDS, CCDC88A, CSGALNACT1,
SLC35F3, VMP1, EIF4G1, NUAK2, CRIM1, RPL35, RPS5, LAMB1, ATP2A2, ZSWIM6, HP1BP3, LIMD1, ARID4B, GNB1, DOCK9, KRT8, RPS21, MAP4, KPNA2, SH3D19, PTMS, SCFD2, RPL23, USP3, NEMP1,
JAG1, GSTP1, HNRNPF, ALDH3A1, CALM1, ZNRF3, PLEKHA7, VKORC1L1, RPL37, LDHA, SERBP1, SLC25A13, SYNE2, TRIM27, CALM2, RAB10, RPL37A, KDELR1, ANLN, UNC13B, MRPL13, S100A10, CFH, HRNR, NRF1,
FADS2, MYBBP1A, USP4, DNM2, DOCK1, TUBB, TP63, TFDP2, PHF14, RARS1, WNK1, PFN1, RERE, PCNX2, KMT2C, KIAA1958, GRB2, LRRK1, DNAJC5, BPTF, RPL15, CALR, MAP7, STK24, RPS2,
MCM8, TGM2, MDFIC, P4HB, THOC1, LIMCH1, TUBD1, RPL23A, AKAP12, ALDH1A1, CENPF, PTDSS1, UBR5, AACS, RPL28, NRCAM, MTHFD1, R3HDM1, RHOBTB1, COPE, TPD52, RPS8, PDE7A, SSR2, TASP1,
GSR, NCOA3, PLEC, AMBRA1, NOP58, IPO7, VPS13B, DENND5B, BCAR3, STK32B, GRAMD1A, HUWE1, BRD3, MED13L, ASPM, TKT, AKAP13, USP45, MTUS1, SH3RF1, TM4SF1, ETFB, EDF1, HADHA, CLN6,
MARK3, SPTLC2, RAB1A, CENPK, ACSL3, PDE4B, HSPA5, ARL4C, PABPC1, SEMA4B, UBL4A, NDUFAF6, NR2F2, RPL7A, THSD4, TPX2, CENPP, ERBIN, ZC3HAV1, POFUT1, G3BP1, EIF2AK1, CLTC, URI1, ZFHX3,
LOC112694756, ANKRD11, DERA, ENO1, MICAL3, RUSC2, TRPM7, MAP3K20, IGFBP3, IGSF11, FTL, GNPDA1, RAD23A, NUP98, ACTN4, RPL12, DYNC1H1, GSTCD, SPTBN1, AKR1C2, NPM1, TOP2A, ADNP, FAM107B, CTSB,
NCAPG2, TAGLN2, DLGAP5, RPLP1, PPP3CA, RNF43, MCU, YWHAE, CMIP, COPZ1, ANXA1, EIF3A, GPATCH8, MACROH2A1, KPNA3, XPO4, ATG10, PTGES3, DIAPH3, SUCLG2, FANCA, PDIA4, NUDC, TRIM56, MKI67

Gene list: A549 OFLOXACIN 1ΜM 72H
